Organism: Homo sapiens
Source: Harmonizome dataset Tahoe Therapeutics Tahoe 100M Perturbation Atlas
Set type: drug perturbation
Association: gene-drug perturbation associations by differential expression of gene following drug perturbation
Measurement: gene expression by RNA-seq

Increased expression (100):
- LMO7 (LIM domain 7)
- DNAJC15 (DnaJ heat shock protein family (Hsp40) member C15)
- GMDS (GDP-mannose 4,6-dehydratase)
- ARHGAP26 (Rho GTPase activating protein 26)
- SMAD3 (SMAD family member 3)
- INTS6 (integrator complex subunit 6)
- BTBD9 (BTB domain containing 9)
- CYP3A5 (cytochrome P450 family 3 subfamily A member 5)
- PRKCA (protein kinase C alpha)
- EXT1 (exostosin glycosyltransferase 1)
- LPP (LIM domain containing preferred translocation partner in lipoma)
- AKAP13 (A-kinase anchoring protein 13)
- SPTBN1 (spectrin beta, non-erythrocytic 1)
- ZSWIM6 (zinc finger SWIM-type containing 6)
- EPSTI1 (epithelial stromal interaction 1)
- FNDC3B (fibronectin type III domain containing 3B)
- LRCH1 (leucine rich repeats and calponin homology domain containing 1)
- ANXA2 (annexin A2)
- NFAT5 (nuclear factor of activated T cells 5)
- CATSPERB (catsper channel auxiliary subunit beta)
- MYO1E (myosin IE)
- VMP1 (vacuole membrane protein 1)
- MBNL2 (muscleblind like splicing regulator 2)
- ANKRD10 (ankyrin repeat domain 10)
- MACC1 (MET transcriptional regulator MACC1)
- ERBIN (erbb2 interacting protein)
- MSI2 (musashi RNA binding protein 2)
- ASPH (aspartate beta-hydroxylase)
- HCN1 (hyperpolarization activated cyclic nucleotide gated potassium channel 1)
- RUNX1 (RUNX family transcription factor 1)
- ZBTB20 (zinc finger and BTB domain containing 20)
- RAD51B (RAD51 paralog B)
- RABGAP1L (RAB GTPase activating protein 1 like)
- ITGA6 (integrin subunit alpha 6)
- TSHZ2 (teashirt zinc finger homeobox 2)
- SYNE2 (spectrin repeat containing nuclear envelope protein 2)
- MCU (mitochondrial calcium uniporter)
- GCLC (glutamate-cysteine ligase catalytic subunit)
- ATXN1 (ataxin 1)
- CTNNA1 (catenin alpha 1)
- VCL (vinculin)
- STS (steroid sulfatase)
- MGAT5 (alpha-1,6-mannosylglycoprotein 6-beta-N-acetylglucosaminyltransferase)
- TM4SF19 (transmembrane 4 L six family member 19)
- SNTB1 (syntrophin beta 1)
- DIP2B (DIP2 acetate--CoA ligase B (putative))
- ATP11A (ATPase phospholipid transporting 11A)
- FNIP2 (folliculin interacting protein 2)
- ARHGEF38 (Rho guanine nucleotide exchange factor 38)
- VPS37B (VPS37B subunit of ESCRT-I)
- SERINC5 (serine incorporator 5)
- PLSCR1 (phospholipid scramblase 1)
- MAP7 (microtubule associated protein 7)
- TNFRSF21 (TNF receptor superfamily member 21)
- ETV6 (ETS variant transcription factor 6)
- DST (dystonin)
- EGLN3 (egl-9 family hypoxia inducible factor 3)
- GAREM1 (GRB2 associated regulator of MAPK1 subtype 1)
- NAALADL2 (N-acetylated alpha-linked acidic dipeptidase like 2)
- EFNB2 (ephrin B2)
- CEMIP (cell migration inducing hyaluronidase 1)
- STAT1 (signal transducer and activator of transcription 1)
- INPP4B (inositol polyphosphate-4-phosphatase type II B)
- NF1 (neurofibromin 1)
- SORBS1 (sorbin and SH3 domain containing 1)
- MED13 (mediator complex subunit 13)
- CEMIP2 (cell migration inducing hyaluronidase 2)
- SPATA13 (spermatogenesis associated 13)
- SEPTIN9 (septin 9)
- MACF1 (microtubule actin crosslinking factor 1)
- SP100 (SP100 nuclear body protein)
- SPAG9 (sperm associated antigen 9)
- TRIM2 (tripartite motif containing 2)
- SSH2 (slingshot protein phosphatase 2)
- CHST11 (carbohydrate sulfotransferase 11)
- ERN1 (endoplasmic reticulum to nucleus signaling 1)
- EREG (epiregulin)
- ATP10B (ATPase phospholipid transporting 10B (putative))
- PARD3 (par-3 family cell polarity regulator)
- GULP1 (GULP PTB domain containing engulfment adaptor 1)
- RBM47 (RNA binding motif protein 47)
- AREG (amphiregulin)
- RSAD2 (radical S-adenosyl methionine domain containing 2)
- PLSCR2 (phospholipid scramblase 2)
- SLC7A11 (solute carrier family 7 member 11)
- DDX60L (DExD/H-box 60 like)
- FNIP1 (folliculin interacting protein 1)
- TRIO (trio Rho guanine nucleotide exchange factor)
- HKDC1 (hexokinase domain containing 1)
- UTRN (utrophin)
- YAP1 (Yes1 associated transcriptional regulator)
- ARIH1 (ariadne RBR E3 ubiquitin protein ligase 1)
- DSPP (dentin sialophosphoprotein)
- TBL1XR1 (TBL1X/Y related 1)
- DDX60 (DExD/H-box helicase 60)
- MEIS2 (Meis homeobox 2)
- EZR (ezrin)
- SIPA1L1 (signal induced proliferation associated 1 like 1)
- KYNU (kynureninase)
- EHBP1 (EH domain binding protein 1)

Decreased expression (100):
TPT1, B2M, LCN2, FTL, HLA-B, PTMA, GAPDH, RPL35A, LOC102724023, IFI6, RPS6, NDRG1, TMSB10, EIF1, RPL34, RPL23, RPLP1, IFI27, TXNIP, RPL19, RPL12, MT2A, ELF3, UBC, RPL37A,
HSP90AA1, POLR2A, RPS8, GNAS, IFITM3, RPS19, RPL26, GCC2, RPS3, HLA-C, ZMYND8, EGR1, MPHOSPH8, RPLP0, RPL31, PRRC2C, RPL9, CSTB, LOC112694756, RPS4X, RPS25, ACBD3, PTPRF, RPS12, RRBP1,
HSP90B1, RPL11, VDAC1, TPI1, HLA-A, P4HB, RPLP2, RPL30, S100A9, RPL37, RPL18, RPL28, RPS23, RPS11, RPL7A, ACTG1, PABPC1, RPL32, MUC20, UBE2B, RACK1, SLC38A1, ISG15, RNF149, HMGB1,
HNRNPH1, ATF4, MT1X, SRRM2, LUC7L3, UQCRB, S100A6, RPL36, SON, NPEPPS, POMP, ZC3H13, RPS29, RPL21, ATP5F1E, LMNA, RPS27, RPL8, KDM3A, RPL35, RHOBTB3, RPL36AL, NACA, EPCAM, SF3B2

Set: BI-78D3_COLO 205
BI-78D3 perturbation in COLO 205 cell line (Tahoe Therapeutics)
